Organism: Homo sapiens
Source: KnockTF
Method: differential expression after knockdown or knockout of a transcription factor or cofactor; direction is not given

Most changed genes, in the source's order (500):
EMX2, GIMAP2, DUSP23, ARSI, PLPP2, OLFM4, RAP1GAP2, CCL20, ANXA10, SLC16A10, TNFRSF1B, ALDH5A1, SCG2, CCL2, RBPMS2, OGDHL, S100A3, PSMA8, GFI1, PSTPIP2, RIBC2, ZYG11A, CSF3, PLP1, BLID,
HLA-DRA, HSD11B1, PSG3, ZNF607, PHF11, MPP4, EFNA1, CRIP2, DPY19L2, PPBP, PLEK2, APOC1, KLRC4, SPTLC3, ZFP30, ARID3B, TCHH, CYP4X1, ALDH8A1, PHACTR3, MAP7, ACTL8, TCIM, EMB, TMEM71,
UGT2B17, ZNF100, PSMB8, KDR, TGM3, C8orf34, C14orf39, SLC27A6, PPP1R14A, DGKI, HOXC13, GABRA3, SERPINB4, SCN3A, SYDE2, ACSS3, LINC01551, SLCO6A1, ZNF470, ADGRE3, PROK2, GPR158, OSR1, AACSP1, BDKRB1,
MGAT4A, CNGA3, LOC153684, PF4V1, PABPC4L, MYOZ2, TCF24, CENPV, COBL, TPH2, KCTD4, ZIC5, UGT2A3, SUN3, EIF3C, FOXF2, CRACR2B, CFH, KIAA0087, TMEM31, NELL2, SUSD5, TSGA10IP, SNAP91, OR51E1,
CRYBA4, KCNE5, DOCK10, RFX6, LEKR1, PLA1A, NKX2-5, DSP, CITED1, CHSY3, SNX31, LHCGR, VWDE, LINC01553, PRG4, SERPIND1, CA9, BMP4, COL11A1, CCDC102B, SCN10A, GALNT3, SP5, SRGN, RNF217-AS1,
EMP1, MAGEA1, SIGLEC15, CDH13, LOC253573, GAL, MTTP, FNDC4, EPHX2, AGBL2, IL13RA2, DNALI1, APBA2, EYA2, NLRP3, COL8A1, FAM111A, PTPRN2, TREM1, TESC, FAM201A, RP1, SACK1H, KCNK2, KCNN4,
FOSL1, EREG, C2CD2, PCSK1, IL1B, GRHL2, EPB41L3, APCDD1L, RERG, SLC2A10, STC1, IGF2BP1, AOX1, TMPRSS15, HAS1, SLC10A4, CCDC160, CD69, IL31RA, C10orf90, SYNPR, HOXA10, SNORD114-3, CIMIP6, ANKRD30B,
MOGAT3, RASGEF1A, CXCL1, FZD9, NT5E, VEPH1, VAT1L, SLC25A18, DGKG, AKR1C3, CBLN1, RHBDL2, RAC2, EPHX3, BCO1, ZFP82, SEMA5A, CD82, ALDH1A3, KCNV2, NAP1L5, DYNLRB2, SPG7, ZIC3, PRSS55,
CMTM8, NDP, HS6ST2, ELOVL3, TGFA, ME1, SLAMF8, LDHAL6B, PCK1, OCIAD2, SH2B3, HESX1, TIMP4, CECR2, TM4SF1, PIK3AP1, FREM2, SH3RF3, ZDHHC11, SERPINB7, PLP2, ADAM12, CBLIF, AKNAD1, CLEC2B,
DUSP6, RPRML, LY96, NAV3, SOX8, KRT80, THBS2, CKB, ADGRG1, RPS10P7, RARRES1, APOH, CD160, FPR1, S100B, PDE3B, MYOT, PTX3, DLX5, PTN, RTP4, IL11, C3, S100A16, GYS2,
SPATA1, GSTT2, CNTNAP1, COL6A3, ENPP6, HOXA2, CRB2, ZC3H11D, FBN1, HES4, CD274, SERPINB3, MX2, STOX1, CALHM4, KRT85, CLIP2, ARHGEF38, TDRD6, CAVIN3, NAA80, FKSG29, BTBD16, CD247, DUOX2,
CD44, ZNF793, LRATD2, BCL2A1, NIBAN1, DAAM2, MLPH, BPESC1, MT3, ADGRL4, CSRP1, HLA-DPB1, FANCF, MYH10, SCG5, SPOCK1, TLX3, CORO2B, GNG8, LAMB2P1, TMEM121B, TMEM207, SLC25A21, C1orf94, MIR646HG,
IGFBP6, LOC389906, GLDC, CDH18, PLAU, DNAJC15, SHANK3, ITGAX, AXL, MMP13, HEPACAM2, AIM2, CAPN14, RIPK3, RAB27B, DAPL1, CXCL5, KRTDAP, HCP5, OR2A4, COXFA4L3, AOX2P, SBSN, OR1D2, CXCL2,
RNF215, ADCY8, TNNC2, CD33, CD163L1, GPR65, EPHA7, SLC26A8, CSPG5, GAS1, CHST6, PXN, LRRC15, EN2, HTRA1, JAKMIP1, CAPSL, NALF1, VSTM1, HOOK1, MMP12, BMP10, PAMR1, IGFBP7, APCDD1,
HTATIP2, HPGDS, SPOCD1, OR51B4, APOL3, ZNF140, PID1, TSPAN33, DLGAP1, MYOF, GJA3, COL1A2, SLC13A1, SNAP25, KIF26A, MT1M, TRIML2, HLA-DPA1, KYNU, COL15A1, ZNF575, MLKL, COPZ2, PDC, FOXL1,
PAPPA, WNT11, KCNB2, GAPT, CXCR4, PHLDA1, TMEM273, DAZL, GCM1, IQGAP2, CDX2, CCDC88C, PSG4, GLIPR1, ETV2, SLC16A9, BSN, DNER, ZNF569, PSMD5, METTL27, KRT82, PRRX1, CAVIN1, TCEAL7,
ADAMTS16, TET1, SERPINE1, CAPG, OLFML2A, CA12, AQP9, ITGA3, PLEKHA7, NRARP, TNC, AUTS2, TNFRSF11A, DSEL, SNHG28, GJB2, SNX19, MN1, CLDND2, MMP1, CCR7, PI3, BAALC, SYNGR3, LIF,
RBM24, GPM6B, IGFBP1, PLPP7, CA2, ITK, AMELX, RNASE6, ELANE, ATP1A2, TSPAN8, ALPK2, CXCL3, DNAH14, FBXO43, PLCL1, ZNF784, SLC35F1, EHD2, BCL11A, CYP26A1, MME, H2BC14, ATP7B, MFAP2,
DENND1C, GPR160, TMEM140, ARSJ, CCDC3, KIAA0408, TEX12, CH25H, LGALS4, LCN6, AKR1D1, DNASE2B, FAM184B, ADH1C, GREM1, GFPT2, USHBP1, FGFR3, CT62, GZMA, ARSL, PCOLCE, GPAT3, SH3BGRL3, IFI44L,
RRAS, SPON1, ADAMTS15, EVI2A, SPATA8, IL17B, PALMD, DEFB108B, SPP1, LAMP3, DUSP15, NTNG1, LOC338963, TMEM216, SLC27A2, PADI3, CTSS, LRRN3, ODAPH, SLC10A1, NCKAP5, GBP1, IFI44, ZNF468, H2BC1

Perturbed factor: FOXM1 (DataSet_01_122)
